Gene list: AB-44-GQ28_0.01uM
Species: Homo sapiens
Database: Harmonizome dataset NIBR DRUG-seq U2OS MoA Box Gene Expression Profiles
Description: Dose=0.01uM, Vesnarinone, Apoptosis Inducers;Transitional Endoplasmic Reticulum ATPase (VCP, p97) Inhibitors;CDKN1A Expression Enhancers targeting CDKN1A, VCP, PDE3A (Novartis, 5663)
Link: https://pubchem.ncbi.nlm.nih.gov/compound/5663
Set type: drug perturbation
Association: gene-drug perturbation associations by differential expression of gene following drug perturbation
Measurement: gene expression by RNA-seq

Increased expression (19):
SERTAD1, URGCP-MRPS24, TUBB, THOC6, MYL6, PDXK, RPL8, GSTP1, CDC20, LGALS3BP, SRMS, NME6, HSP90AA1, CCT3, SURF1, CD151, STOML2, AURKB, RNF181

Decreased expression (5):
- HAT1 (histone acetyltransferase 1)
- AP5B1 (adaptor related protein complex 5 subunit beta 1)
- GTF2H1 (general transcription factor IIH subunit 1)
- PRKX (protein kinase cAMP-dependent X-linked catalytic subunit)
- RACGAP1 (Rac GTPase activating protein 1)
